Organism: Homo sapiens
Source: Enrichr library LINCS L1000 Chem Pert
Set type: genes differentially expressed after treatment with a drug or compound
Resource: https://clue.io/

Up-regulated or higher (57):
- ADARB1 (adenosine deaminase RNA specific B1)
- ALDH1A1 (aldehyde dehydrogenase 1 family member A1)
- ALDH5A1 (aldehyde dehydrogenase 5 family member A1)
- ANGPT1 (angiopoietin 1)
- ATP9A (ATPase phospholipid transporting 9A)
- BST2 (bone marrow stromal cell antigen 2)
- CCL19 (C-C motif chemokine ligand 19)
- CCL21 (C-C motif chemokine ligand 21)
- CCN2 (cellular communication network factor 2)
- CD22 (CD22 molecule)
- CD52 (CD52 molecule)
- CD55 (CD55 molecule (Cromer blood group))
- CDKN1B (cyclin dependent kinase inhibitor 1B)
- CEACAM6 (CEA cell adhesion molecule 6)
- CFB (complement factor B)
- COX7C (cytochrome c oxidase subunit 7C)
- DEPTOR (DEP domain containing MTOR interacting protein)
- DUSP4 (dual specificity phosphatase 4)
- FAM3C (FAM3 metabolism regulating signaling molecule C)
- FEZ2 (fasciculation and elongation protein zeta 2)
- FZD7 (frizzled class receptor 7)
- GSN (gelsolin)
- H2AC6 (H2A clustered histone 6)
- H2BC5 (H2B clustered histone 5)
- HPGD (15-hydroxyprostaglandin dehydrogenase)
- IFITM1 (interferon induced transmembrane protein 1)
- IGBP1 (immunoglobulin binding protein 1)
- ISG15 (ISG15 ubiquitin like modifier)
- ITM2A (integral membrane protein 2A)
- KCNJ2 (potassium inwardly rectifying channel subfamily J member 2)
- KRT18 (keratin 18)
- KRT8 (keratin 8)
- LGALS3 (galectin 3)
- LGALS3BP (galectin 3 binding protein)
- LGALS8 (galectin 8)
- MTUS1 (microtubule associated scaffold protein 1)
- PBXIP1 (PBX homeobox interacting protein 1)
- PCMTD2 (protein-L-isoaspartate (D-aspartate) O-methyltransferase domain containing 2)
- PDGFD (platelet derived growth factor D)
- PPL (periplakin)
- PRSS23 (serine protease 23)
- RBKS (ribokinase)
- RGL1 (ral guanine nucleotide dissociation stimulator like 1)
- SCGB1D2 (secretoglobin family 1D member 2)
- SCGB2A2 (secretoglobin family 2A member 2)
- SLC1A1 (solute carrier family 1 member 1)
- SLC38A2 (solute carrier family 38 member 2)
- SORL1 (sortilin related receptor 1)
- ST6GALNAC2 (ST6 N-acetylgalactosaminide alpha-2,6-sialyltransferase 2)
- TCFL5 (transcription factor like 5)
- TIMP3 (TIMP metallopeptidase inhibitor 3)
- TMEM230 (transmembrane protein 230)
- TNFRSF21 (TNF receptor superfamily member 21)
- TPP1 (tripeptidyl peptidase 1)
- TRIM2 (tripartite motif containing 2)
- TXNIP (thioredoxin interacting protein)
- ZNF91 (zinc finger protein 91)

Down-regulated or lower (33):
- HLA-DRA (major histocompatibility complex, class II, DR alpha)
- TUBB2A (tubulin beta 2A class IIa)
- GPR88 (G protein-coupled receptor 88)
- PALLD (palladin, cytoskeletal associated protein)
- PKIA (cAMP-dependent protein kinase inhibitor alpha)
- VCAN (versican)
- GCLM (glutamate-cysteine ligase modifier subunit)
- MYBL2 (MYB proto-oncogene like 2)
- MAPKAPK3 (MAPK activated protein kinase 3)
- ASCL1 (achaete-scute family bHLH transcription factor 1)
- ST3GAL5 (ST3 beta-galactoside alpha-2,3-sialyltransferase 5)
- CKAP4 (cytoskeleton associated protein 4)
- EIF5A (eukaryotic translation initiation factor 5A)
- MMP12 (matrix metallopeptidase 12)
- PPP1R14B (protein phosphatase 1 regulatory inhibitor subunit 14B)
- DBF4 (DBF4-CDC7 kinase regulatory subunit)
- SULF1 (sulfatase 1)
- HBB (hemoglobin subunit beta)
- HLA-DQA1 (major histocompatibility complex, class II, DQ alpha 1)
- MLLT11 (MLLT11 transcription factor 7 cofactor)
- UCP2 (uncoupling protein 2)
- DDIT4 (DNA damage inducible transcript 4)
- PPP3CA (protein phosphatase 3 catalytic subunit alpha)
- BNIP3 (BCL2 interacting protein 3)
- TIGAR (TP53 induced glycolysis regulatory phosphatase)
- ETS1 (ETS proto-oncogene 1, transcription factor)
- TMEM176B (transmembrane protein 176B)
- IGFBP3 (insulin like growth factor binding protein 3)
- BAZ1A (bromodomain adjacent to zinc finger domain 1A)
- LTBP1 (latent transforming growth factor beta binding protein 1)
- PPP1R3C (protein phosphatase 1 regulatory subunit 3C)
- NRCAM (neuronal cell adhesion molecule)
- SLC7A11 (solute carrier family 7 member 11)

Set: LJP006 PC3 24H-ZSTK-474-1.11
